Gene list: CDK6
Species: Homo sapiens
Database: Enrichr library LINCS L1000 CRISPR KO Consensus Sigs
Set type: genes differentially expressed after knockdown, knockout, mutation or overexpression of the named gene
Resource: https://maayanlab.cloud/sigcom-lincs/#/Download

Up-regulated or higher (244):
MXI1, RNASET2, AMOTL2, EIF5A, SP110, ATP9A, XAF1, TGM2, ARHGEF3, HTRA1, SCNN1A, SYT1, SAT1, ZMYM2, CTSB, SKAP2, FOLR1, TDRD7, TNFAIP2, RARRES2, SFXN3, IFIT3, PEBP1, RTP4, ISG15,
RAPGEF2, IFIH1, RGS4, IL1B, IGF1R, ABLIM1, TM4SF1, SLC30A1, IFITM1, RNASE1, SRGN, MAST4, PARP12, SLPI, TRIM8, PNMA1, RCN1, IFIT5, VCAN, RAB11FIP1, CTSO, FOXO4, LCN2, IRF9, IGFALS,
SIRPA, MSRB2, MYOF, YPEL5, F2RL1, NEDD9, INHBA, MX2, SLC16A4, ABCG1, ACP5, GRN, MMP7, DDX60, AKAP8, RHOB, GSTZ1, ELK3, TTC39A, SGPL1, MICAL2, WASL, IFI44, SLC44A4, FILIP1L,
RSAD2, MITF, NEU1, TGFBI, UBE2L6, ACSF2, APOL1, TNNT1, OAS1, ATP10A, NBR1, CYP4B1, HERC6, EFNA1, NDRG1, COG7, KLK3, C3, LAMB1, ZNF264, TSPAN1, MNT, SORD, APPBP2, GALNT1,
FUCA1, ENC1, DUSP3, SCG5, SCPEP1, AOC1, COG2, VCAM1, HOPX, QPRT, SLC46A3, ADIRF, CFI, TBC1D4, TNFRSF10B, SMARCD3, AQP1, PLAAT4, MSLN, AMIGO2, TNFSF10, IFITM2, MAFB, SERINC5, AZGP1,
ID4, SAMD9, TRIM38, SOX4, MBNL2, CDIPT, RAMP1, AQP3, LPP, MAF, ST6GAL1, RDH11, CXCL14, IFIT1, TARP, MED13, TPP1, BGN, GALNT11, ABAT, AHNAK, IFI6, ZMAT3, ITGAV, FXYD3,
NEBL, GSTA4, PPP1R3C, MVP, BBOX1, ENPP1, OAS3, TIPARP, CX3CR1, IFITM3, DNAJC12, CDKN1A, HSPA1A, SPATA20, CRYL1, EPS8L1, PDGFA, PDZK1IP1, ECM1, TBX3, MEIS1, TRIM22, RAI14, AHR, GPR137B,
ZNF185, SPON1, USP18, CCN2, MX1, RNF128, GPX1, PGGHG, NPIPB3, IL32, IFI35, TFPI2, NPDC1, AGT, GMPR, ATP6V0E1, KLF10, IRF7, MAGED2, GP1BB, SIDT2, LPCAT1, BHLHE40, ZKSCAN1, MID1,
ABHD2, CLDN3, OASL, LDLRAD4, LGALS3BP, RBM47, DAB2, GIMAP4, PMEPA1, CEACAM5, BAMBI, HSPB8, TUFT1, NNMT, GJA1, SGK1, FSTL1, GNLY, HERC5, DAPK1, FRMD4B, TFPI, CD93, IFI27, BST2,
CXCL13, AKAP12, SPOCK1, IGF1, APOL2, QPCT, IFI44L, SLC2A10, CFB, SPATS2L, RHOF, FN1, PHF11, CEBPA, PALLD, AMACR, CLCN3, OAS2, MXRA7

Down-regulated or lower (244):
DSCC1, RRM2, LTF, USP1, TIPIN, CD40, GABPA, SNRPB, NCAPD3, CENPM, LMO4, RTN1, PMCH, LUM, SDC2, CENPF, SPAG5, DLGAP5, PCSK1, BIRC5, TACC3, TFRC, NCAPD2, UAP1, CXCL5,
KDM5D, CRP, CXCR4, KIF15, EN1, BUB1, POPDC3, ZIC1, ANP32E, ODAM, KIF20A, TXNL4B, SKA1, RAD54L, GCHFR, HACD3, POU2AF1, KIF18B, PLK4, NDC80, ATAD2, BRIP1, PCLAF, DTL, ORC1,
USP9Y, POLE2, CCP110, DAZAP1, NUSAP1, TAF1A, HMGB2, GABRE, VBP1, NSD2, SSBP2, MCM2, MAD2L1, E2F8, CHEK1, ADAMDEC1, RPS4Y1, SRSF1, FBXO11, HLA-DQA1, SNX13, ADM, CCNE2, CCL19, MPO,
MMP1, PGD, KIF14, MKI67, MED28, ZNF232, CD164, EREG, UBE2J1, CYB5R4, ARPP19, SERPINA3, IRAK3, RAD51, SHOX2, ANP32B, CA3, ACTB, SMC2, CDCA8, G6PD, APOBEC3B, FOXD1, NEK2, TNFRSF11B,
CEP55, PCNA, NCAPH, CEP57, FABP7, CHORDC1, LGALS4, PHB2, PRR7, NUDT21, KIF11, ESPL1, SPAG6, MCM7, TMEM158, KIF4A, KIF18A, MNS1, ASPM, NUCKS1, OLFM4, TTK, SAE1, YKT6, OIP5,
UBR7, AURKB, PITX1, PIAS1, CENPQ, DGKZ, ZNF804A, TK1, FOXM1, GTSE1, LPL, SLC5A6, PKP2, DBF4, LMNB1, CR2, CEACAM8, CXCL2, FANCG, YEATS4, RAD23B, RAD21, PKM, COCH, CCNB2,
GAPDH, MCM5, PARPBP, ILF2, GAL, DUT, NDC1, NEUROD1, ITGB3BP, SNRPA, SRP9, SERPINF1, HMGB1, SMYD2, GABRP, EXO1, RAD51AP1, INSM1, MCM10, DDX3Y, KIF23, MYBL2, UCHL5, PSMC3, EPB41L4B,
MS4A3, GINS2, DEK, RNPS1, NCAPG, CSF2RB, FANCI, DNAJC9, GPR88, ASF1B, DEPDC1, CTNNAL1, TMSB15A, GATM, MNAT1, CNPY3, MYBL1, MSH2, TBC1D31, SAP30, GTPBP8, RSL24D1, EXOC5, CCNA2, PRC1,
GLUL, TPD52L1, CDT1, OAZ1, NR5A2, EZH2, PSRC1, PBK, SOX11, ATG5, CDKN2C, EIF1AY, SERP1, ARHGAP11A, NEIL3, TEAD4, TUBB6, NRIP1, FEN1, CRISP3, PTPRZ1, MS4A1, SELENOW, KCNJ2, DONSON,
CDC20, HMGN5, CENPU, PAX5, CDCA3, ECT2, NVL, CYP1B1, DNAJC6, TMEM38B, FBXO5, CIAO3, CDC6, HMGN1, SPC25, CA2, STAG1, POLA2, PRR16
